# ENTHD1

Organism: Homo sapiens
Source: Harmonizome dataset LINCS L1000 CMAP CRISPR Knockout Consensus Signatures
Set type: gene perturbation
Association: gene-gene associations by differential expression of gene A following perturbation of gene B
Measurement: gene expression by L1000 assay

ENTH domain containing 1 (NCBI Entrez Gene Database, 150350)

Increased expression (250):
RPS4Y1, MAP7, PLK1, TFF1, AGR2, DHCR7, IPO13, AREG, LGALS4, PLAAT3, TFF3, ATP6V1D, EPCAM, AURKB, RAB25, KRT20, PCDH9, ADO, HOXC6, CYFIP2, HSD17B2, TIMM17B, PLPP2, ASRGL1, GAB2,
GRAMD1B, FABP1, SLC67A1, ANXA13, MYBL2, SIRT3, VIL1, APOA1, STK39, ILK, ALDOA, ZBTB18, MGAT4B, CLDN3, ADCY1, SFTPA2, COL10A1, CRLF1, E2F2, AMDHD2, SPINK2, SELENOP, EPHB3, ACOX2, SPRED2,
SKIC2, MYO6, SH3TC1, TACC3, CD151, TESC, CGA, CCNB1, FUCA1, SLC27A2, TM4SF4, EPS8L3, ABAT, F5, BSPRY, THBS2, LRP4, PRKCZ, NRGN, FBXO11, GSN, COL9A3, COMP, STX1A, DBN1,
GLB1L2, TCL1A, TG, ST14, BEX1, EIF5A, TFF2, MBL2, NT5E, HACD1, FGG, CTBP2, MUC2, OXTR, VIM, PRSS8, ECM1, ADAP1, TRAPPC4, COL2A1, GMDS, SAC3D1, SMYD3, NPTX2, ARPC4,
KIF13B, SLC26A3, FARP1, IRX5, APOC3, ESR1, GCNT3, USH1C, SPINK1, MAPT, FAM162A, PAFAH1B3, NDUFV1, ABCA2, GNAS, AZGP1, FA2H, SLC20A1, QPRT, SPOCK1, IFRD2, PF4, PTPRD, GNA11, RUVBL1,
PTOV1, DTX4, FAAH, RABEP2, METRN, ANKRD10, POMT1, GRB14, BPIFA1, GPR137B, CKS2, HPN, CACNA1D, HEPH, BAD, DLX5, MRPL23, ETFB, GAL, PEX11A, HMCES, TTC39A, NUP210, B3GAT1, FBXO2,
CLTB, PXMP2, BTNL8, LRRC15, HAL, APOB, COPG1, ICA1, SERPINA3, CAMK2B, ESPL1, MAT2A, RETREG1, APLP1, ESRP1, PSMC3, TFDP1, PROM1, LCMT1, ENPP1, BIK, LSR, CTSE, EEIG1, CIRBP,
PHLDA2, RAMP1, HEBP2, LDOC1, WDR18, KCNK5, APEH, CDH17, FAM30A, LDLR, AP1M2, NME4, MEP1A, GALNT10, CLIC3, MYB, MVP, DIRAS3, CBFA2T3, PKN1, NKX2-1, EIF1AY, GNAI2, ZNRD2, RAB20,
CDT1, BEX4, PPP1CA, HNRNPL, HOOK2, PMPCA, TLCD3A, TROAP, TECR, PMF1, SIK3, PCSK1N, PCYT2, UCHL3, CIT, RCC1L, PLLP, ITPR3, PODXL2, BEX3, GSTT1, PRODH, ADGRL1, IL6R, TEX10,
PPIE, CNPY3, CHKA, ANKRD11, GPX3, CREB3L1, H2BC12, IDH3B, NUTF2, PCK1, PSMD2, GPA33, SLC46A3, METTL9, DPP3, RBM47, TSEN34, REPS2, ECI2, CPNE1, ZSCAN18, CSTPP1, WT1, DNASE1, AKT1

Decreased expression (249):
CSTA, S100A8, IFI27, AQP3, TACSTD2, S100A9, KRT14, PLBD1, KRT6A, CSRP3, S100A2, KRT5, XIC, NCF2, KRT13, FAIM, KRT17, FABP4, TMEM45A, S100A7, RHOB, LPAR6, PI3, G0S2, RNF167,
TNFSF10, GIMAP4, SPRR1B, CAV1, LY6D, GPM6B, LTF, MNDA, ADIRF, GZMA, MS4A4A, PALMD, TRIM29, SFN, LYPD3, CFB, HSD11B1, ALOX5AP, SERPINB2, IL1RN, GATM, KRT15, PKP1, DRC9, CSRP2,
LAMP3, PPL, ALOX5, GIMAP6, PLTP, DEPP1, TP63, SRGN, CAV2, KRT16, RARRES2, JCHAIN, PLCB1, MMP7, CD93, MMP12, SERPINB5, C1QA, NEFH, CYP4B1, LAMA4, STXBP2, S100P, HNMT, CCL5,
ROBO1, KCNJ2, C1S, ICAM2, ENTPD1, NID1, TMEM176B, CD40, HSPB1, PTGER4, GJA1, SLPI, LCP2, GNE, CXCL6, FCGR2B, USP18, BMAL2, CPM, CXCL13, KLF2, CD69, FGL2, KRT6B, SLC16A1,
AQP9, CD14, EFEMP1, C1R, GABRP, CPA3, TGM2, STK10, THBD, CNN3, SERPINB3, MARCKS, DPYD, SNAI2, TYROBP, RASIP1, SDC1, CSF2RB, CXCL10, CITED2, LGALS13, CLEC4A, CD53, SPARCL1, ITGAM,
ABCA8, PRF1, ANOS1, IFI44, TEK, CRABP2, CLIC2, FXYD3, IFI44L, CHRDL1, LCP1, UBA6, KCTD12, PCOLCE2, RASGRP1, CDH5, TRIB2, ID3, SERPINB4, NCKAP1L, RARRES1, RNPS1, VWF, C1QB, FCN1,
CNTN1, ARHGEF3, CLU, TBC1D9, EPAS1, FCER1G, PRSS21, FCGR3B, ADH1B, HEY1, C1orf54, FGR, LDB2, PIR, GALNT1, NIBAN1, FRZB, KCNJ8, HCLS1, SERPINA1, ADGRL4, DSG3, PLEK, ANXA1, TSPAN7,
FZD1, DHRS2, NCF4, SPINK5, CCR5, EMP2, MT1E, MYO1C, PSMD10, MAGEA3, PKIA, CDK14, TGFB3, CKAP4, CD86, BCL2A1, HPGD, CHD9, CASP1, SPRR1A, NELL1, LCN2, ATF3, LOX, GPR65,
SLC6A8, FKBP11, CMAHP, CLCA2, CXCL11, NES, CTSK, PTGES, FCGR2A, PEA15, LYZ, YWHAH, MS4A6A, CXCL1, NELL2, ZNF652, IFI16, WDR7, EGFL6, FLT1, CX3CR1, ODAM, CDC42SE1, TADA2A, MT2A,
ADGRL2, LYST, PDLIM4, COL6A3, COXFA4L2, CARMIL1, F8, EMCN, PSTPIP2, GZMH, FCGBP, ADAM12, CD48, SLN, PDE4B, GRB10, MSR1, NKG7, PLPP3, ECM2, CST7, MECOM, CCN3, JUNB

Link: https://ncbi.nlm.nih.gov/gene/150350
